Organism: Homo sapiens
Source: Enrichr library LINCS L1000 Chem Pert
Set type: genes differentially expressed after treatment with a drug or compound
Resource: https://clue.io/

Up-regulated or higher (39):
ALDOB, ANKRD12, APOE, BTN2A2, CD81, CDHR1, CLN3, DAP, DBH, DMAC2L, EDEM3, EP300, EPS8, ERLIN1, GMPPA, GRM1, HAX1, HBB, HSP90B1, INTS3, ITGB3, KIF5C, KLHL21, LYRM1, NPBWR2,
NR2F6, PKP3, PMP22, PMPCA, PNLIPRP2, POLD4, PTK2B, RARB, SH3BP5, SLC35A1, SPACA9, ST3GAL6, SYNGR3, TSPAN3

Down-regulated or lower (30):
ALDH7A1, ANAPC5, ATP6V0E1, AURKA, CA4, CALM1, CD300A, CLPP, CLUL1, COPB2, COPS8, CREBBP, DDX3X, FFAR2, FGA, GPX1, HDAC6, HSPA1A, LHCGR, MAPKAPK2, NOS3, NRSN2, NUS1P3, PPP1CA, PPP2R5D,
PRAMEF11, RECK, SPAG7, SYNRG, TP53BP1

Gene set: CPC006 HT29 6H-parthenolide-20.0
